# CCDC78

Organism: Homo sapiens
Source: CM4AI KOLF21J CRISPRi Gene Perturbation Atlas, Harmonizome

Up-regulated genes (221):
ABCA7, ACTL10, ADCK5, AGTR1, AKR1C2, ALOX5AP, ANGPTL8, ANKRD30B, AQP8, ARLN, ASCL2, ATP13A5, B4GALNT1, BAG6, BSX, BTNL9, C10orf53, C11orf91, C1QTNF9B, C9, CACHD1, CALHM3, CAMK2B, CAPSL, CARHSP1,
CBX8, CCDC197, CCDC200, CCDC89, CCR9, CD226, CD274, CD80, CENPI, CHAT, CILP, CLEC20A, CLEC2A, COMP, COX6A2, COX7C, COXFA4L2, CSRP1, CSTA, CXorf49C, CXorf65, CYB561, CYBB, CYP26B1, CYP2E1,
CYP4A11, CYSLTR1, DIPK2B, DLG5, DSG1, DSTYK, EFNA2, ENTPD8, ESCO2, ETAA1, FABP1, FAM120AOS, FAM163A, FAM180A, FAM9C, FGR, FHL1, FOXI2, FSAF1, GABRG2, GABRR1, GALNT3, GBP3, GDF7, GIMAP4,
GLUD2, GOLGA8R, GOLGA8T, GOT1L1, GPR75, GSC, GTPBP4, HAVCR1, HM13, HRH4, HSD17B14, HSP90AA1, HSPB9, HTD2, IFITM10, IL9R, IMPG1, KANK3, KCNJ5, KIF3C, KLF2, KLHL1, KRT15, KRT20, LGR4,
LHX2, LIAT1, LILRB3, LIPC, LMOD2, LORICRIN, LRRC52, LRRC74A, LTB4R2, LTBP3, LTK, LY96, MILR1, MOS, MT1X, MTERF2, MYH4, MYSM1, NALF1, NCR3, NHLRC1, NKRF, NLRP3, NPAS4, NPIPA9,
NTSR1, NUP62CL, ODF4, OR51I2, OR52I2, OR52N1, OTP, PACRGL, PCDHA7, PCDHAC2, PCDHGC5, PDE5A, PDSS2, PIGH, PJVK, PLAT, PLEK, PRDM13, PRRX1, PRSS55, PSAP, PTGS1, PTPN20, PTPN21, PTPRT,
PXDNL, RAB25, RAB7B, RABGAP1, RAX, RHAG, RHO, RIGI, RING1, ROPN1, ROPN1L, RORC, RSPH10B, RTL8B, S100A13, SACK1H, SAMD5, SASH1, SCRT2, SDR9C7, SEPTIN12, SIGLEC9, SIRPB1, SLA2, SLC12A3,
SLC25A47, SLC39A2, SMAD7, SMTNL1, SNUPN, SOAT1, SPATA25, SPDYC, SPINT4, SPMIP1, SPRN, SQOR, SST, STK39, STRIP2, TAS1R1, TAS1R2, TAS2R42, TBC1D9B, TMC2, TMEM156, TMIGD3, TOP6BL, TRARG1, TSGA13,
TTR, TUBB1, UBXN10, UCK1, ULBP1, USP42, VCX3A, VDAC3, VTCN1, VWA7, WEE2, WNT7B, WT1, ZACN, ZNF385D, ZNF492, ZNF557, ZNF598, ZNF648, ZNF831, ZNF835
